Projection Tbr2 Eomes Tracing GSE62042 1
Mus musculus, Enrichr library RNAseq Automatic GEO Signatures Mouse

Study: GSE62042
Set type: genes differentially expressed between conditions of a GEO RNA-seq study

Up-regulated or higher (250):
Mrc1, Kcnk13, Ms4a6b, Rgs10, Eya4, Nfam1, Hhex, Il6ra, Tmem119, Ncf1, Entpd1, Arhgap30, Evi2a, Nacc2, Spint1, Naip2, Ccl6, Lrrk1, Csf1r, Lair1, Crybb1, Npy, Cd53, Nhs, Fcgr1,
Rnf144b, Pgcka1, Slc35g2, Tmem144, Dab2, Ptgs1, Inpp5d, Ccl9, Grik1, Wipf1, Npl, Slc37a2, Adarb2, Il10rb, Bmper, Hebp1, Pycard, Shroom2, Arhgap25, Cd84, Rreb1, Slc9a9, Cd33, I830077J02Rik, Dock8,
Abcg3, Ccl12, Htr7, Dmrtb1, Sparc, Anxa3, Qki, Hmox1, Rbms3, Slc40a1, Nckap1l, Adap2, Casp8, Fgd2, Sox2, Rac2, Ptprc, Tbxas1, Gad1, Ly86, Itgam, Igf1, Cd180, Ccr1, Arx,
Ikzf1, Cyp4v3, Laptm5, Fcer1g, Nxph2, Gpr34, Ca2, Psd4, Gbp9, Havcr2, Irf8, Ighm, Lgmn, Sox6, Mafb, Mpeg1, Dlx6, Npnt, Unc93b1, Arsb, Zdhhc2, Hck, Ncf4, Dlx1, Cd86,
Man1c1, Sqor, Nfatc1, Cd79b, Dlx2, P2rx7, Clec5a, Gusb, Pik3cg, Tlr13, Tgfbr2, Thbs1, Mkx, Npy2r, Fcgr3, Myo1f, Vstm2a, Casp1, Cyth4, Ifngr1, Fyb1, Nlrp3, Kcnk6, Igtp, Siglech,
Abca1, Gria4, Rab32, Plek, Gmfg, Sash3, Cx3cr1, Bin2, Tgfbi, P2ry13, Neb, Erbb4, Tlr1, Stat6, C1qc, Ctss, Galnt12, Brinp3, Rnase4, Sst, Mertk, Gad2, Id3, Dlk1, Samsn1,
Adgre1, Maf, Lcp2, Rasgrp3, Fcrl2, Arl11, Il13ra1, Vamp8, Gm13889, Susd3, Elfn1, Tlr3, C1qb, Klhl6, AW551984, Sorcs1, Sp9, Itgal, Tlr7, Sall3, Ptchd4, Ackr3, Cadps2, Bcl2a1b, Prdm1,
Ang, Selenop, Pxdc1, Abca9, Slc46a3, Hpgds, Elmo1, Ccl3, Tox2, Parvg, Dpp10, Arhgdib, Vsir, Fli1, Adrb2, C3ar1, Stard8, P2ry12, Il10ra, Tnfrsf1b, Gcnt1, Lgals9, Sox1, Tifab, Dlx5,
Hexb, Wdfy4, Slco2b1, Arhgap9, Ctsh, Cd300c2, Cntnap3, Mmp2, Ehd4, Abi3, Trem2, Nxph1, Lcp1, Ctsc, Sp8, Apoe, Hpgd, BC035044, Apbb1ip, Rbp1, Plxdc2, Tmem63a, Lyn, Wls, Pros1,
Vwa5a, Tmem47, Lpcat2, Il4ra, Cfh, Tyrobp, Nid2, Serpine2, Dock2, Tnfrsf13b, Runx1, Tlr4, Irf5, Itgb5, Nrxn3, Inpp4b, Vav1, Itgb2, Lyz2, Gpr160, Pcdh19, Npas3, Slc6a1, Tmem273, Stab1

Down-regulated or lower (250):
1700025G04Rik, Adamts18, Adra2c, Aff3, Akt3, Alcam, Ankrd45, Aox4, Apbb2, Arhgap44, Arpp21, Asns, Atp2b2, Atrnl1, Auts2, B3galt2, B3gnt4, Baiap2, Bcl11a, Bcl11b, Bhlhe22, Bmp3, Cacna2d1, Ccser1, Cd151,
Cdh13, Cdh8, Cecr2, Cemip, Chn1, Chst1, Chst15, Chst8, Ciart, Cib2, Clmp, Clvs1, Cnr1, Cpne4, Crym, Csrp2, Cxcl12, Cyp7b1, Cyria, Dab1, Ddah2, Ddhd1, Dennd11, Dixdc1, Dnajc6,
Dpy19l1, Drd1, Dscam, Dusp14, Dusp18, Dync1i1, Edil3, Efhc2, Efna3, Efna4, Elmod1, Emx1, Enc1, Epha3, Ephb1, Fam13a, Fam78b, Fat4, Fdft1, Fezf2, Fosl2, Foxg1, Frmd4b, Fzd1, Gabra4,
Gap43, Gm10110, Gm10118, Gm14017, Gm14288, Grb14, Gria3, Grid2ip, Gsg1l, Herc3, Hs3st1, Hs3st3b1, Hs3st4, Hspa12a, Hunk, Ier5, Ifitm2, Igfbpl1, Igsf8, Ipcef1, Itprid1, Jakmip1, Kcna1, Kcng1, Kcnh5,
Kcnj11, Kcnj3, Kcnn3, Kcnq3, Kcnt2, Kcnv1, Khdrbs3, Kit, Lamb1, Lix1, Lmo1, Lnx2, Lratd1, Lrfn5, Lrp11, Lrrc46, Lrrtm1, Lrrtm4, Lypd6, Lzts1, Mc4r, Med10, Mien1, Mmd2, Mn1,
Nab1, Nckap5, Ndrg1, Ndst3, Necab3, Nefl, Nefm, Neil2, Neo1, Neurod1, Neurod2, Neurod6, Nfasc, Nfe2l3, Nfib, Nhlh1, Nhsl1, Nkain3, Nkd1, Nptx1, Nr4a3, Nrn1, Nrp1, Nsdhl, Nt5dc3,
Nuak1, Orai1, Palmd, Pappa2, Pcdh9, Pcp4, Pde1a, Peli1, Plaat1, Plcb1, Plcxd2, Plppr1, Plxna4, Pou3f1, Ppp1r14c, Ppp1r16b, Ppp1r1b, Ppp2r1b, Ppp2r2b, Prdm8, Prmt8, Prnp, Prr18, Ptk2, Rab3d,
Ralgps2, Rasgef1b, Rasgrf1, Rasl11b, Rbm24, Rnd2, Rnf182, Robo2, Rpl17-ps8, Rprm, Rps15a-ps7, Rspo3, Ryr1, S100a10, Sec24d, Sema3c, Sema6d, Serinc5, Sertm1, Sez6, Aig1, Sez6l, Sh3bgrl2, Sh3kbp1, Shisa6, Slc16a2,
Slc17a6, Slc1a1, Slc30a10, Slc35f2, Slc4a10, Slc67a2, Slc6a15, Slf1, Slit3, Slitrk1, Sorl1, Sox5, Sparcl1, Sphkap, Sstr2, Suox, Sv2b, Sybu, Syt4, Tagln3, Tbc1d8, Tbr1, Me1, Tes, Tiam2,
Tmem108, Tmem150c, Tmem50b, Tnik, Trak1, Trhr, Trp53inp1, Tsc22d1, Ttc39b, Ttll7, Tuba4a, Unc5d, Ust, Vipr1, Vxn, Wwc1, Xpr1, Zbtb18, Zfp521, Zfp599, Zfp637, Zfp977, Zfpm2, Znrf2
